Organism: Homo sapiens
Source: Harmonizome dataset Tahoe Therapeutics Tahoe 100M Perturbation Atlas
Set type: drug perturbation
Association: gene-drug perturbation associations by differential expression of gene following drug perturbation
Measurement: gene expression by RNA-seq

Increased expression (100):
N4BP2L2 FNDC3B GBE1 LYZ P4HA1 TXNIP DNAJC15 FNIP1 VMP1 KMT2E RNF149 ESYT2 DIAPH1 ERO1A UBR2 BCLAF1 VEGFA ASPH PCCA COG6 SLC2A1 PIAS1 PRKCA LRCH1 PTK2
TSC22D2 MED13L KIF16B HELZ PADI1 LIMA1 ZBTB20 PLA2G2A AKAP13 KDM6A PACSIN2 PDS5B PTEN PPP2R2A ERRFI1 UACA UBA6 PHC3 SORBS1 ZCCHC7 JMJD1C KDM4C SETD5 ARHGAP26 ABHD2
MAML2 FHIP1A MAP7 PTBP3 GOLGB1 SCARB1 PTPN12 HMGCS1 NPEPPS SEC24D RAB6A ZNF451 SCFD1 GNPDA1 ZNF652 STS IGF2BP2 ERBIN RBM26 SRRM2 ANKRD11 GSK3B RAD23B NDUFV2 TJP2
MBOAT2 TPM3 ANO6 TMEM39A SH3PXD2A IGFBP3 PPFIBP1 TM4SF19 NBAS CSTPP1 UTY NCOR2 NBR1 BTBD10 CEP152 PDE8A TAF15 ZFC3H1 RNF145 MYO10 CNOT4 ANKRD18A PLOD2 SRSF4 CNOT1

Decreased expression (100):
TPT1 LMO7 STAT1 HLA-B SQSTM1 HSPA5 PARP14 HSP90B1 EXT1 RUNX1 LCN2 SPTBN1 IRF1 RNF213 B2M SNTB1 ANXA2 GAPDH SLC12A2 PERP RRBP1 EPHB2 PARP4 RIGI EZR
HLA-C H1-0 NCKAP5 VCL PLSCR1 KLF5 EGLN3 XAF1 MYO1E HLA-E IFI6 NCOA7 MX2 DDX5 ACTN4 PTMA ARL6IP1 ATP1B1 NDRG1 PHF3 MUC13 TC2N FOXP1 EIF1 PATJ
JUN SP100 TNFRSF10B ARF1 ARHGAP5 GCLC RPLP1 TOP2A RAD21 KLF6 MACC1 NKD1 MX1 IRS2 MUC20 FUS NFKBIZ SERINC5 POLR2A SPATS2L RBM39 DUSP16 IFIH1 UGDH RPS6
EPCAM SPATA13 RPL34 GFPT1 NAMPT PTPRF ZKSCAN1 AHNAK LOC112694756 ZC3HAV1 RNF43 CHST11 ERN1 C6orf132 FMN1 RPL7L1 OAS1 UBC CANX LAP3 S100A10 ZNFX1 TNRC6B GNAS CXCL8

Gene set: Thymopentin_COLO 205
Thymopentin perturbation in COLO 205 cell line (Tahoe Therapeutics)
